Organism: Homo sapiens
Source: Enrichr library LINCS L1000 Chem Pert Consensus Sigs
Set type: genes differentially expressed after treatment with a drug or compound
Resource: https://maayanlab.cloud/sigcom-lincs/#/Download

Up-regulated or higher (242):
TSN GPR107 DACH1 ELOVL4 SEC16A C1QB DNPH1 COMP CD38 NEBL MATN2 FLG POGLUT2 DACT1 ISG15 PON2 TFF3 CPS1 RAB21 MSMB HLA-DQA1 COX7B RAP2A MRPL15 FOXF1
GALNT6 CRABP2 DKK3 OBSL1 SLC30A1 MUC5B HSPA14 MDK FST FRZB NFATC3 TMEM176B DECR1 SAMSN1 RCBTB2 RRBP1 LYZ IFITM1 SLC39A8 GALC AOC1 LTBP1 RNASE1 DDX3Y TMEM100
ACP5 HIGD1A CLTB AURKA EPHA3 LYPD1 CDKN1B BTK TSPAN8 PGAP1 VRK1 CCNA1 CDHR1 SMTN SDC1 GATM KLK2 PID1 PFDN4 NRCAM TMEM176A RFK S100P SMAD2 IFI27
GPR137B HERC5 PAN2 AQP3 IFI35 SRGN ANXA6 SAP18 MUC16 SNAI2 FBN2 NANS FSCN1 KLF10 TUBB3 CYBA SLC35F2 PDGFA COMMD8 REX1BD RPIA TMEM131 DLK1 NEFH MAP9
HERC6 PAEP FZD10 SPON1 ANP32B CANT1 ZC2HC1A GGCT NDNF FHOD3 BAX BMP5 CLIC5 SEMA4C ACOT7 CHODL ROBO1 MISP SLAMF7 DENND1B ZNF586 DDX60 SELENBP1 BPHL CDK6
IFI44L RABAC1 CACNA2D2 MX1 HMGN3 NRIP3 MRPS2 LGR4 FBXO11 RBP1 LAMP5 GAS6 IL1R1 LAMP3 ADGRL2 PSMD2 PTPN13 SAC3D1 ZNF329 TUBB2A SRC TNNT1 SERPINB6 MSRB2 IFIT1
FLRT3 HSPA2 GALNT1 BST2 PDGFC SLC2A10 EIF1AY RGS3 IFI6 BCAM FKBP9 CLDN10 RTP4 POU2AF1 TCF21 EPHB2 PGLS ARG1 PLA1A QPRT HSPA1A ANAPC15 OAS1 DSE CREB3L1
MGLL PLK1 SHLD2 RPS4Y1 TFAP2A YTHDF3 MFAP2 SEZ6L2 SPRY4 RASIP1 ARAP2 SRD5A1 SCAND1 DDX39A DNASE1L3 SEMA3F OAS2 IRX5 CDH6 EPS8L1 GINS2 AIMP1 GOLIM4 PUF60 MAGED2
PBK CHL1 PLGRKT KDM5D MMP10 CPA3 DOK5 FKBP10 ZBTB10 TXNL1 PPP1R13B PTPRZ1 AMMECR1 EIF5B VWF PTPRN2 TSPAN1 LXN CGA TGFBI VCAM1 EAF2 BAD PIR AHNAK2
LPCAT1 HSDL2 OLFM1 TFPT WFDC1 AMIGO2 TNFRSF17 ATP5MC1 SMS XK SLC47A1 TXNDC9 VCP HOXD1 SUCO IFI44 YME1L1

Down-regulated or lower (243):
ABHD17A, ACSL1, ACVR1B, ADAM10, ADAMTS1, ADAMTS5, ADH1B, ADIPOQ, AHCYL1, AIDA, AKR1C3, ALB, ALDH1A1, ANKRD10, ANP32A, APOD, AREG, ARF3, ARL6IP5, ASPH, ASPN, ATP6V0E2, ATP6V1D, AUTS2, BEX4,
BSPRY, C1RL, C3, CALD1, CAPNS1, CAV1, CAV2, CCDC86, CCR7, CD164, CD58, CD9, CEBPB, CEP68, CHI3L1, CHPT1, CIDEC, CLDN7, CLDND1, CLMN, CNIH1, CNPY3, COL15A1, COL4A5, COL6A1,
COL9A3, CSAD, CTSK, CX3CR1, CXCL10, CYBRD1, DAZAP2, DDX21, DENND5A, DEPP1, DGKD, DNAJA3, DPYD, DSG2, DSP, DUSP1, EEF1AKMT3, EGLN1, ELOVL5, ENO2, EPHX1, F2RL1, FABP4, FADS3, FBXO34,
FDX1, FGF9, FHL1, FLI1, FN1, FPGS, FRY, FSD1, G6PD, GABRP, GAL, GASK1B, GCH1, GDE1, GEM, GLTP, GNAS, GNS, GRB10, GREM1, GSTA1, GTF2H3, GULP1, HACD1, HHEX,
HK2, HLA-A, HLA-F, HOXB2, HOXB6, HSP90AA1, ID2, IGF2BP3, IL32, IL6ST, IL7R, IRS2, ITM2A, KLF4, KLHL2, KRT18, KRT5, LEF1, LGALS2, LIMCH1, LOX, LRIG1, LUM, LYN, MAGEA1,
MAGEA12, MAGEA3, MAGEA4, MAGEA6, MAGEB2, MAN2A1, MFGE8, MICA, MKNK2, MLXIP, MMP11, MMP7, MOCOS, MSX1, MTCL1, MXI1, NAMPT, NDUFC1, NELFCD, NNMT, NOTCH2NLA, NPIPA1, NRGN, NRN1, OPHN1,
OPN3, P4HTM, PCBP2, PCMTD2, PDE4B, PDE8B, PDK4, PDP1, PEA15, PERP, PEX11A, PGAM1, PGD, PGGHG, PHB2, PI3, PIK3R1, PIP, PLA2G2A, PLEKHA1, PLIN1, PLPP2, PLS3, PMP22, PNRC1,
POSTN, PPL, PPP1R1A, PPP2R5E, PRKAR2B, PRKCZ, PRNP, PRSS3, PTGER3, PTK2, PTPRM, RASSF4, RIPOR2, RNF130, RPS6KA3, RPS6KA5, RRAS2, RTN4, SAMD4A, SC5D, SCD5, SCGB1D2, SCGB2A1, SCPEP1, SECTM1,
SERPINA1, SERPINA3, SFRP1, SGK1, SLC2A3, SLC31A2, SLC38A2, SLC39A14, SNX10, SOD2, SORBS2, SOX11, SPINK2, SPRED2, SPTSSA, SSX1, STC2, STX12, SVEP1, SVIL, SYT1, TCF4, TGFBR2, TGFBR3, TGIF1,
TIMP3, TLR4, TMEM131L, TMEM230, TMT1A, TNFSF4, TPST2, TRIM2, TWIST1, TXNIP, UCKL1, VAMP7, VCAN, VNN1, VSNL1, VTCN1, WEE1, ZBTB16

Gene set: Nitrarine
